Organism: Homo sapiens
Source: KnockTF
Method: differential expression after knockdown or knockout of a transcription factor or cofactor; direction is not given

Most changed genes, in the source's order (500):
DPP6 KRT78 LILRB1 STOX2 PAQR5 LILRB4 DPYSL5 CHRNA3 ADAMTS1 MOG EPS8 ATP6V1G2 PADI1 PAX5 B3GAT1 TMEM174 OR4D9 LRTM2 PODN NOS1 PSD3 BTBD6 SRL AP1M2 CLEC5A
TNS4 ADA2 PACRG GGTLC2 PRELP BNC2 PARVG PROM2 LAMA2 BCL11A RSPH10B TAGAP FAT3 SHISAL2A RASGRF1 USH2A INMT CD300LG SCNN1B SOBP LOC388942 LGI1 MRO EGFR GRIK3
ZHX2 GCNT1 GPR142 PCBP3 KCNQ2 ISM2 ADAMTS18 ABCA9 PRTG SIRPB2 DNAI4 SLC22A2 KLK5 TRIM31 CP WBP2NL DTX1 NAALADL2 DIPK2B PAG1 KLRG2 NLRP3 NHERF4 ADAM12 SOX11
AUTS2 TDRD10 NSG2 ALOXE3 JAG1 MYO5C CHIT1 CYP1B1 KCNH6 SFTPB CGNL1 LPAR6 UNC80 ITIH3 SHE LTC4S LPP SEZ6 GRAMD1B NOX4 ANGPTL2 PRSS12 PARM1 LRRC15 CD163
OR11A1 ADRA2B ALB ZNF471 FHL1 PHEX ITPK1-AS1 P2RY10 CYP4X1 EFEMP1 PPP4R4 ESRRG TMEM26 SPON1 KCNIP3 TBC1D29P CHRFAM7A EPB41L4A RAPGEF4 CDYL2 KLK9 BARX2 FOXC1 ADCY2 GABRA4
ABCG2 F13A1 ZNF462 ACTC1 GRIK2 GRM4 MTUS1 HSD17B2 GRIA3 OR1K1 ERMN ABCG5 SPAG17 DNAH12 MBP CX3CL1 IL22RA1 MPPED2 ESR1 KLHL31 TAS2R3 ZNF385D CACNA1D SLC38A11 SLC22A6
EMX2OS AGXT CLIC5 MYT1L CABP7 LOC339803 FBLN7 ALDH3B2 CD177 GNLY CALHM6 EDN2 ST3GAL6 FAP CPN1 NRN1 CCL25 ZNF385B PTH1R CD34 LEP RIMKLA SEPTIN4 S100A7A SLC35F1
ANKK1 BEST2 CCDC40 CAPN11 PRSS45P CYP26B1 VCAN NECAB2 WFIKKN2 GJB3 RYR2 KRT19P2 CRIP3 CCN6 ENOX1 MUC5B CHI3L2 HGFAC ATP1A2 DGKI ATP6V1B1 ELSPBP1 GPR148 TNC DCX
LRP2 PRMT8 OGFRL1 XPNPEP2 TDRD9 BMPER LRRC34 ZFP3 ARSI RUFY4 EBF2 ETV3L CHRNG POU5F2 SLC22A16 SIRPB1 PRG3 CCDC110 SORCS2 ABCA4 SLC6A1 OR10P1 PRPS1L1 FOLH1 CRX
LY9 SYT8 DIP2C NPAS3 ROBO4 ALOX15 CELA3A FAM153A RBP1 SLC6A4 TTLL9 SOX7 DBIL5P2 KLK3 RAPH1 LHX1 CYP4B1 LILRB5 KCNQ5 ANOS1 MYOC TLL1 MSH4 CALCRL CACNG4
LCT KDR VRTN TBX3 NRSN1 LMOD3 ALDH7A1 GLB1L3 BDKRB2 VAT1L TMEM132C CCBE1 MRGPRX2 EFCAB6 TRIM6-TRIM34 MOBP CD6 SLC4A9 ATXN1 GLOD5 C1QC FCAMR ABCG4 IGFBP2 KLHL33
KRTAP1-5 PKHD1L1 H4C12 KLHDC9 SLC24A4 NR1I2 FZD6 GDNF WDR87 CYP8B1 SLC22A7 RNF125 HUNK FRG2B OR10J3 TMEM278 PLCB4 WWC1 PDE6A LSP1 SYCP3 P2RY6 ARRDC5 CATSPERB GJA4
POU5F1P3 CBLN4 PCDH11X SMO OPN1SW WDR38 IFI44L STAMBPL1 FCRL5 ADAMTSL3 RXFP1 LOC100289650 ARHGEF38 PCDHA10 LOC643733 BMP7 CREB3L3 NLRP12 NXNL2 CAMK2D KRT222 KRTAP5-3 GPR32 CCDC68 ADAMTS12
LGI3 NRCAM MSLN FA2H IMPG1 SCN7A ABCC12 DRD2 GALNT14 CXCR1 MFAP4 C8orf74 POTEC UGT1A7 KCNJ18 SLC25A47 NANOS2 FLJ21408 SPMIP6 F2 VSX2 MATN3 NRG2 RIMS2 FAM20C
FAM151A CSH2 TBX21 DGCR5 CBLIF TUBA3E ARSJ CRB1 SLC5A11 HKDC1 EPHA1 ALDH8A1 NKG7 TIAM1 SIDT1 CYP2C18 NR5A2 FASLG B4GALT6 BICC1 FBP2 SLC14A2 LMX1B ADAMTS17 GALNT13
ABCA12 HMGA2 B3GNT7 B3GALT2 PRICKLE2 FBXO40 RHO TTC16 AQP2 NPNT BNC1 HOXD4 DCLK2 LILRP2 SUSD5 GPC5 CCDC190 CYP4F8 COL25A1 HRNR SMCR5 PKD1L3 SLCO3A1 PROC NR2F1
UBL4B CRMP1 ASB18 KRTAP10-11 LEFTY1 RPH3A SLC17A9 CDH12 KCNMB2 DAO DUSP15 MYADML MOGAT3 GRM2 ADAMTS8 ADAMTS16 DMBT1 RPLP0P2 WNT4 PROX2 GALNT17 ACTL6B CGREF1 FRY ADCYAP1R1
SLC4A4 CLNK CLIP4 ATP10B SGCE SLC34A1 CHRM3 EMX1 PLA2G4D VSNL1 PCDH7 ONECUT1 KRTAP10-1 RPSAP52 LOC63930 NGEF UPK2 SEMA3D TFPI2 DNAI7 SLC13A5 PLD5 XKR9 KRT4 PMEPA1
ATP6V0A4 CSH1 JPH2 ABI3BP CADPS TEX56P LPA CES1 ABCC13 PCDHAC2 CYP4F3 KIF6 NWD1 NKAIN1 SEC14L3 SRPX2 KIR3DX1 CYP1A2 CA7 CDKL1 VPREB1 LDB2 OR4D11 HAP1 RNF151
IQCF2 GNAT2 AZGP1 SELENOV GJA5 SYTL2 ANKRD20A4P EFCAB5 ZBP1 FBN3 TG SLC9A7 RIMS4 TNR C20orf173 ENAM HOOK1 NOVA1 SYT2 COL8A1 ANK2 ADRA2A NLRP14 NEK10 NDST3

Perturbed factor: DLX1 (DataSet_02_55)
